Organism: Homo sapiens
Source: Enrichr library LINCS L1000 Chem Pert
Set type: genes differentially expressed after treatment with a drug or compound
Resource: https://clue.io/

Up-regulated or higher (120):
PTK2B NR1H2 RPL18 IGSF9B CAPG STK38 IQGAP1 HDGFL3 ZWINT CFH ELAVL1 LMO4 CEP76 CERS4 ARHGAP35 RBM6 DHRS7 AMDHD2 DCTD PLXDC1 FAIM ITM2B CD44 CYP4A11 EDNRA
HNF4G RGS10 TAF4 HOMER2 DICER1 CDC25C HDAC6 CACNG5 TMEM59L LMCD1 PSMA2 BCLAF1 AAK1 CAV2 CA4 ACTG1 BBIP1 DDX28 POLE2 CDC20 CRTC3 EIF4E NIPSNAP1 APOE CACNG4
GNAZ ADCYAP1 SH3BP5 FOXF1 HMX1 IL21R PSMA7 TNPO2 CEP83 ZWILCH PSME4 MELK LAP3 UGCG BHLHE40 LMX1B CELSR3 CLDN7 CCDC106 UTP14A PRPF18 HEG1 SMC1A AKR1B1 SLC27A3
XBP1 FOXC2 DR1 SPIDR ALDH18A1 EN1 PCLAF HNRNPM IGFBP1 JPT2 CRY2 FDFT1 CBX3 IGHM ATP2B1 CARMIL1 DPM2 DDX31 C5 REEP5 AKR1C3 CCR9 CAPN10 TAFAZZIN RAC2
ATRAID CDC45 ZNF148 ATXN10 AIRIM DKK3 ENDOU ATP2B3 ARID5B CDC40 ADH5 SYK EEF1E1 DTL HSPH1 FZD3 UBQLN2 GMPPA PLXNA1 KIF18B

Down-regulated or lower (51):
FLJ11292, ANAPC5, ADCY1, KIFBP, DICER1, FZD9, COPB2, CAPN9, GABRG2, FGFR2, CALCRL, COL4A3, ETAA1, CBLB, PACSIN3, DNAJA2, AHCYL2, RETREG2, GUCY1A2, GPR161, MEST, DEFB1, CCNC, LRP10, ANXA3,
DUSP4, CCDC92, ALDH6A1, ELOC, ASF1A, ERG, CACNA2D1, MROH9, TRIM13, DSP, GAP43, GABBR2, STAT5B, ELK4, COCH, SNCA, CHD3, CD27, PAK4, CDC42SE1, NPY, ATP6V1D, ESYT1, TEDC2, ADGRG1,
MAPK9

Set: CPC016 MCF7 24H-sb 218078-10.0
